Gene list: Hydroxyprogesterone
Species: Homo sapiens
Database: Enrichr library LINCS L1000 Chem Pert Consensus Sigs
Set type: genes differentially expressed after treatment with a drug or compound
Resource: https://maayanlab.cloud/sigcom-lincs/#/Download

Up-regulated or higher (245):
TFF1, ITPR3, CUL7, UBL3, DCPS, SERPINE1, HNMT, MXRA5, SPP1, LY75, UFL1, S100A12, FIBP, MRPL19, COL1A1, HLTF, POU2AF1, FBLN1, LRRC41, COL5A1, AGT, EPS8L2, XCL1, CCN1, CCL19,
BPI, USP14, PCOLCE, ASL, TGM2, SDC2, BIN1, RAB13, NNMT, S100A9, PENK, LTBP3, IGSF3, MFAP2, APP, ADD3, LIMA1, ACKR3, GALNT11, FOSB, KLF5, APMAP, CCDC85B, NTS, SOX17,
POFUT1, AHR, CCL4, CRYAB, CDK14, CXCL6, MSL1, FAM107A, PCBP4, NFAT5, CA12, NISCH, H6PD, VCAM1, CP, ARG1, COMP, TCIRG1, GBP1, PFN2, IL1RAP, LCN2, MAGEA6, ANXA3, CXCL8,
FPR1, EPHA2, S100P, NAA15, SLPI, S100A8, C1R, PPP4R1, MYBL2, LEPR, GALNT1, PSRC1, DPT, CXCL2, ZC3H12A, PARL, SERPING1, PPA1, MYO6, RCN3, CDH11, EIF4G1, TNFAIP6, ITGBL1, CD248,
KRT17, ALAS2, MUC1, ALDH1A3, CYP1B1, DHRS1, UGCG, GCA, LIF, COL6A2, B4GALT5, TP53BP2, MUC16, FOLR1, S100A2, PMP22, AMOTL2, EGFL6, TFPI, TMPRSS4, MVP, COLEC12, ANXA4, LAPTM4B, CCND3,
PDE1A, RRBP1, ACSL5, CEACAM8, SMC3, PDGFRA, ERLIN1, RBM3, COL6A1, EPB41L2, STAP1, GZMB, CYP1A1, IL1R1, HBD, SENP6, DDHD2, IER3, KLK11, PTP4A2, GLS, HOXB2, VCAN, PTGDS, CYTIP,
COL1A2, NPR1, ZNF91, LAMC2, SLC11A2, RND3, COL16A1, DEFB1, CDC20, TNC, CXCL1, COL3A1, PTX3, IL6, BCAM, PTPN12, WFDC2, TMOD1, UCP2, SF3B2, CD81, ELF3, SELENBP1, WSB1, TOP2A,
EGR3, RNASE1, F13A1, SCARA3, ZCCHC24, DDR2, AREG, CXCL5, CCL2, LASP1, NLRP2, CRTAP, KRT7, CXCL3, IL6ST, CHERP, CLASRP, TNNT1, CCL20, MAL, OLFML3, FAM171A1, CTSL, AK1, COL7A1,
PLXNB1, TPM1, HMGN3, C3, SOCS3, ECD, SELENOP, IL7R, EML3, CRISPLD2, ADAM9, KAZN, IGFBP2, CLDN3, GUCY1B1, DNTTIP2, TNFAIP3, ADAMTS1, PRAME, NYNRIN, GRB7, ARPC1B, CRISP3, BPIFA1, TACSTD2,
YES1, RAB1B, COX7A1, GLDC, SDC4, DNM1, MAGEA3, UPK1B, KIT, CFB, PLTP, CHST2, CCNE1, ALCAM, SLC4A1, KRT23, MMP9, CH25H, GSDME, SEMA3C

Down-regulated or lower (243):
ABHD4, ACLY, ACP1, ADAMDEC1, AHCYL2, AHSA1, AKR1B10, AKR1C1, AKR1C3, AKT3, ALDH1A1, ALOX15B, ANG, APOC1, AQP3, ARG2, ARHGAP32, ARNT2, ASNS, ATF4, ATP1A2, ATP1B2, ATP5PD, BAG3, BET1,
BRINP3, CA4, CALML5, CANX, CAPN6, CAST, CD44, CD9, CDCP1, CDKN2A, CEBPB, CEBPG, CGRRF1, CHAC1, CLCA1, CLDN8, CPB1, CPVL, CRIP1, CRYBG1, CTH, CTSE, CWH43, CXADR, DAD1,
DCXR, DDIT3, DHRS2, DHRS9, DIO2, DMD, DNAJA1, DNAJB1, DNAJB6, DNAJB9, DNAJC12, DSG1, EDN3, EGLN3, EIF5, EIF5A, ELOVL4, EXT1, FABP5, FABP7, FAM234B, FAR2, FBP1, FBXL14, FCGBP,
FGL2, FHL1, FKBP1A, FKBP4, FLNB, FRZB, FZD7, GAL, GATA6, GGA2, GJA1, GLA, GLOD4, GNE, GREM1, HEPH, HERPUD1, HILPDA, HK2, HLA-DPA1, HLA-DQA1, HMOX1, HOPX, HPCAL1, HPSE,
HSD17B2, HSPA4, HSPA6, HSPB1, HSPBAP1, HSPH1, IER5, IFI27, IFI44L, IFI6, IGF2BP3, IL1R2, IMP3, IQGAP2, ISG15, ISG20, ITPKA, ITPR1, JOSD1, KBTBD11, KIAA0753, KRT19, KRT2, LAMP5, LPIN1,
MAOB, MARF1, MERTK, MGST2, MIS12, MKNK2, MMP11, MORC4, MPPED2, MRPL46, MRPS11, MS4A12, MSR1, MT1F, MTMR11, MX1, MYB, MYBPC1, NANS, NAP1L2, NBEA, NDRG1, NDUFA6, NETO2, NOL3,
NOTCH2NLA, NPL, NPTX2, NSDHL, OAS1, OAZ1, OGN, ORC1, OSER1, PAN2, PAX6, PCK1, PCLO, PCSK5, PDE4B, PDE4D, PDIA6, PDLIM3, PDZD2, PEX11A, PHKA1, PIAS1, PKP2, PLN, PON3,
PPOX, PPP1R3C, PRDX6, PRIM1, PRSS3, PTGES3, PTPRK, PTPRZ1, RADX, RETREG1, RFNG, RGS2, RGS4, RGS5, RNASE2, RNF128, RREB1, S100A10, SAP30L, SCD, SCO2, SEC61B, SEMA6A, SERPINA1, SERPINA3,
SIDT1, SIRPA, SLC15A2, SLC16A1, SLC26A3, SLC31A2, SLC39A14, SLC47A1, SMPDL3A, SNRPD3, SPARCL1, SPECC1L, SPINK1, SPINK2, SPINK5, SPR, SRSF1, SSPN, SSR1, SSR4, STC1, STC2, SYBU, TAGLN2, TESC,
TIGAR, TMED10, TMED3, TMEM158, TMEM164, TOMM22, TPI1, TRIB3, TRIM14, TRIM2, TRIM36, TSPAN7, UQCR10, UQCR11, VLDLR, XBP1, ZBED8, ZC3H4
